BRD-A28932952
Homo sapiens, Harmonizome dataset LINCS L1000 CMAP Chemical Perturbation Consensus Signatures

Set type: small molecule perturbation
Association: gene-small molecule associations by differential expression of gene following small molecule perturbation
Measurement: gene expression by L1000 assay

Increased expression (188):
TASOR, DNAAF2, RIDA, TUT4, CCNG1, ANKRA2, CD69, TMEM50A, ARMC1, DCTN6, DPY19L4, RPL5, ROCK1, AASDHPPT, S100PBP, MFF, RSRC1, SELENOP, CD53, SNX1, IFNGR1, SMC3, DHFR, STAU2, C1RL,
PSMA3, KDM3B, DCPH1, ARL6IP5, PTPN22, ADH1B, ABCA1, SPIN1, KPNA3, UBR5, PURA, PPP4R3A, GSTA4, RB1, MOXD1, BUB1, SF3B1, SCAF8, MAPK9, IPO5, CP, METTL3, RBM7, MTR, NKTR,
TCERG1, KTN1, PDCD10, WIPF1, TMEM260, FNBP1, SMIM8, RBL2, RYK, MED13, ZBTB1, NPEPPS, AUH, RPS19, CDH11, PTCD2, FZD6, CCND2, BMI1, ASXL2, ITGA4, FBN1, SUMO4, GIMAP6, CUL5,
TFAM, UXT, PSMG2, SLCO2B1, HOXB2, NEK9, ARID4A, RCN2, CREBZF, GTF2A2, XPC, NDUFV2, MSH2, CCL19, CHD9, PNN, CMAHP, NFAT5, DCK, ANXA7, RPS27L, SENP6, RAB9A, BTF3, RECK,
SPTSSA, SS18, CDYL, CCDC102B, SLC39A6, SDHD, PTPRC, THAP12, UFL1, ATP10A, SKP1, PCLAF, GMPR2, RPS16, MYCBP2, PDHB, ATP7A, WEE1, BACE1, RWDD3, MELK, APPBP2, PGM1, FRMD4B, MFHAS1,
ABCD3, C2orf68, YES1, ZNF274, TWSG1, PIK3CA, CSNK1G3, PIBF1, SOS1, RPL10A, TCIM, HS3ST3A1, MAIP1, C11orf58, DDX60, PCF11, SMC2, ANKRD17, PTGIS, NNT, SAMSN1, ASPM, IPO7, FKBP3, PHF3,
USP24, EED, FAT4, PSMA1, WDR91, TRIM22, LRRC40, PSRC1, STRN3, MATR3, PRRX1, PLXDC1, MRPS28, URI1, MRPL13, EXTL2, PROS1, LAMC1, PJA2, TRAPPC10, PMPCA, ZNF22, COPB1, FGA, NAA15,
SUGP2, VPS13C, SNAI2, HMGB3, SH3PXD2A, PKD2, RIN2, WASHC5, SDHB, COPS2, PLPPR4, CSNK1A1, PDS5A

Decreased expression (182):
PYCR1, SDF2L1, ATG101, NADK, SDF4, TMED3, NUCB1, HPCAL1, MAPK8IP2, HMGCS1, GMPPA, ESM1, CA5BP1, SLIT1, YWHAH-AS1, MTMR12, SLC52A2, STOML1, TMEM127, CRIP2, MVK, CENPBD2P, BAIAP2, IER2, TEAD4,
MAN1B1, SLC12A9, COLGALT1, SHH, AURKAIP1, AAR2, KCNK7, GRIN2B, TBC1D30, SYT5, TPD52L2, PRR36, GCAT, HSPBP1, SEZ6L, E2F1, ERP29, MVD, PLAUR, RANGAP1, MCAT, SFT2D2, CHMP1A, LMF2, CYP51A1,
SLC9A1, BAIAP3, TRIM36, DDX10, ZNF408, MTG1, KCNJ4, KLHL18, KLF10, AAGAB, YIPF2, TJAP1, TOR3A, TMEM151B, NOL3, ERC2, CRELD2, KRT85, G6PD, SPAM1, CHRND, BEGAIN, HGH1, EIF4A1, ZRSR2,
SEC61A1, IPPK, SLC4A3, FDPS, BTNL2, CCDC9, RNF25, RGS2, ICAM5, ERVMER34-1, LOXL3, DDIT4, BCAP31, WDR25, NAPA, DAPK3, GALR3, SMOX, SMPD2, DLX2, TRIM46, SLC4A8, OAZ2, KRT33A, SPOUT1,
R3HDM4, CRYBG1, H1-10, FABP7, GUSB, ATG4B, TOM1, CPA4, OSBPL2, DOC2A, SYNGR4, COL9A2, VKORC1, EXOC3, TTLL12, JPH2, SH3BGRL3, ZNF668, PRLH, AMBN, PSAP, NCAPH2, ASCC2, CDC34, TNFRSF12A,
ADM2, MAP3K3, AARSD1, MRM3, CPA2, HIF1AN, SGSM3, AP2S1, ECEL1, ATF4, CHPF, TWNK, ABHD8, ZNF473, FOSL1, PRPF19, OCM2, ABCC8, HCK, KCNK12, PODXL2, HNF4G, KPTN, AKAP8L, MAPK11,
PPP1R37, LYPLA2, RLBP1, IL17RC, FBXL15, NPC1L1, ST6GALNAC4, SFXN3, ADAP1, PICK1, ZNF263, CDR2, ARFGAP3, CEBPG, DGAT1, AQP3, ASIP, POLR2D, MAGEB2, PDCD1, MCHR1, CELSR3, COL9A1, ZSCAN2, FCGR1A,
DCAF11, MBOAT7, SLC49A3, SECTM1, BRAP, KCTD15, FZR1
